Organism: Homo sapiens
Source: CM4AI KOLF21J CRISPRi Gene Perturbation Atlas, Harmonizome

Up-regulated genes (290):
GPR179, ATP2B2, OR1R1, ARR3, TAS2R4, OR8D4, HMX1, CCDC57, BPI, YEATS2, HCRTR2, OST4, AIMP2, ADAM11, ITGBL1, PSMD6, CSKMT, PADI6, BMP8A, SMIM34, ROPN1, NLRP12, OLFM3, TFF2, INHBB,
EXOSC3, JAML, OR4M2, LAIR2, ABCC8, SLCO2B1, COX4I2, HLA-DQA1, OR11G2, DNAAF9, TIMELESS, SLC22A7, C1QL2, CFHR3, ALDH8A1, TNFRSF6B, BAAT, SAG, IL5, SLC6A20, GADL1, UQCRH, OOSP3, KNG1, POTEE,
ARF4, PRAP1, EXOC5, SMPD1, C2CD4B, THPO, TMEM31, LY6L, ATP2A1, TBX18, ARSH, SHROOM4, IL5RA, PHACTR3, PCDHGB2, S100Z, ALX4, CLXN, CRYBB3, SCN11A, CATSPER3, GDA, NANOGNB, TMEM256, CHI3L1,
RNASE1, TUBA3E, FAM240A, TMEM233, ANKRD34A, SKA3, CFAP74, EPS15L1, NPHS2, NKX6-1, ITGB3BP, SLC6A17, HEMGN, EPO, PKDREJ, OR52E5, SIM2, NPPA, DPPA4, SLC6A4, ABO, DLX5, SPATA31H1, NXNL1, GYPB,
DKK2, CEACAM21, PASD1, OR2AG1, NT5DC4, ASIC3, AKR1C8, SLC46A2, PRDM7, WDR70, OR10A2, ERVH48-1, TBX3, PTGS2, LOC124903317, ASB15, ABCC12, GFI1B, TLR1, SYT17, HBA1, SLAMF1, MBD2, EIF4E1B, GUCY1A2,
TSPAN8, VLDLR, KCNV1, HEPN1, TOM1L2, HNF1B, GADD45A, COX6A1, CRH, CNR2, MYL9, ELOC, ZNF385D, TDO2, TECRL, LMX1A, CXCL1, UMODL1, ZNF628, C2orf78, SERPINB3, NTF4, SUSD3, PNLIPRP2, SPANXB1,
TNFRSF13B, SULT1C3, H2BC14, GDF9, MUC22, CCL27, ADAM12, GNGT2, VWA7, TMEM236, ENPEP, TRIR, ST6GALNAC1, COX7A1, C7, CHCHD10, LAMB3, WNT10B, METAP1D, GSS, NLRP3, SDF2L1, PRM2, ZNF503, TPPP,
MYSM1, LPCAT1, FCN3, SLC9A3, DNAH10, CYP26C1, LGALS7, SLC35D3, RBM8A, NIPAL4, MRTFA, OR51M1, TNFSF15, CERKL, CYP26B1, CALM2, GDF5, ABCA4, SURF4, OCSTAMP, HTR6, DPP3, ADORA3, LRCOL1, C4BPA,
LPAR5, ADIRF, COX17, PTGER1, MYOT, PHF5A, PCDHB14, PMP2, C19orf67, C7orf57, SNU13, GATA3, PHKG2, LRRN2, FAAP20, MS4A6E, PCDHGA12, EMD, ACTC1, KCNJ15, MAGEA2B, TRIM15, ATOH1, LRRC37A, MYH15,
PNPLA1, FUCA1, PEAK1, PAX3, PGA5, OLR1, ZNF383, TMPRSS15, LMOD3, ALDH1B1, PRMT3, SPNS3, GSTO1, APOE, MAPK11, OTP, PDZK1, L1TD1, OR52A5, HAVCR1, MRPL52, YWHAH, ARRDC5, TPT1, F2RL3,
TSGA13, CABP2, B3GNT8, ELMOD3, ZP1, MNX1, WLS, LIX1, KLK3, NR4A3, ABCA8, ASPA, TIE1, PRMT5, SLC13A5, NYX, GFUS, TMEM86A, HCST, PNOC, DEFB131B, KY, TENT5D, EVC2, EFCAB3,
PRDM16, TMOD4, TMEM176B, CFP, SEC14L3, PRM1, FPGS, ADAP1, NAP1L1, MRAS, SLC18A1, CFD, GNAT3, RBM24, KLRD1

Silenced gene: ZBTB14
